Organism: Homo sapiens
Source: Enrichr library LINCS L1000 Chem Pert
Set type: genes differentially expressed after treatment with a drug or compound
Resource: https://clue.io/

Up-regulated or higher (11):
SLC27A3, SMC1A, NOTCH1, CNTN1, HSPH1, MELK, CDH3, ADH5, HEMK1, CCL25, IGHM

Down-regulated or lower (2):
ATF1, HNRNPH3

Gene list: CPC009 PC3 6H-BRD-A75301702-10.0
